CPC002 HCC515 24H-nsc 632839 hydrochloride-10.0
Homo sapiens, Enrichr library LINCS L1000 Chem Pert

Set type: genes differentially expressed after treatment with a drug or compound
Resource: https://clue.io/

Up-regulated or higher (203):
AASS, BCAN, EP300, AGRN, MAP4K5, GUCY1B1, OGG1, EDA, LIMCH1, CRKL, SPACA9, MELK, HLTF, LOXL1, HCG4B, NUDT7, CYP3A43, BIK, IGHM, APOBEC3A, EOLA1, RTCB, AP2S1, MEIS3P1, DERA,
GJB5, EDEM3, SOWAHC, BHMT, AVP, CCDC59, MPC2, GADD45A, CALM3, DIXDC1, COL6A3, AK2, IFNAR1, COQ8B, IRS4, APOO, ATP13A1, BCL6, BSPRY, HNF4A, ZNF91, FNBP1, IVNS1ABP, GTF2E2, NPRL2,
HSD17B11, NREP, COPS7A, HNF4G, ARHGEF3, STIMATE, AKAP9, KIRREL1, NBR1, TJP1, HSP90B1, MTMR7, G6PC2, BDH2, MIS18A, KSR1, ANKRD6, NUSAP1, LOXL3, MAP3K3, CCR9, CST8, DHPS, ANKRA2, NXT1,
CD99, FRS2, PKP3, ETV2, HERC6, DPM2, PCM1, GPR22, FBXO21, NABP1, HSPG2, CLN5, CCL25, TNK2, URI1, NCR3, BATF, DR1, OR10H2, HLF, PEX5L, SH3BP5, CCR3, DCTD, B3GALT2,
PTPRF, PPP1R9A, UBE2C, CD81, ZKSCAN5, OGFOD3, FAM13B, ATG12, A2M, FSCN1, DDX31, DICER1, UBQLN2, ACTG1, AURKA, CTBP1, HSPB1, PNKP, ATP11A, ERBB3, JUN, BAP1, CDH15, HNRNPF, CFH,
CAPN7, CD40, ASIC2, CBX3, HEBP1, ANXA4, CCDC25, CMAS, LRRC14, MAP2K2, CYLD, CDK4, PNOC, ZNF287, TIMP2, HNRNPAB, AQP1, C2CD3, TAF4, CNIH3, ESR1, CCND1, DDX28, C11orf71, HSPH1,
GNA15, DSG2, POLG2, UBE3B, PTK2B, ATP5F1D, GRIK2, COL1A1, REG1CP, KNL1, VWA7, ASPA, ELP4, HEMK1, TKFC, PNMA2, ETV3, HADHA, RHOV, RAD50, HIGD2A, CCT8, CACNA1D, H3C11, AKAP8L,
RITA1, XYLB, RER1, ANKRD12, FOXC2, A4GALT, PTMA, HTATSF1, ZNF586, ARHGAP28, CZIB, CYP46A1, DSTNP2, GABRB3, MPIG6B, PRCP, CALY, PRKAG2, AMZ2, CLN3, HIGD1B, CAT, HFE, AKR1B1, TRAPPC11,
ANKRD10, ATP2B2, PHGDH

Down-regulated or lower (181):
CHRNE, CRY2, GMIP, BLNK, AOX1, MISP, FRAT1, BRINP3, JMJD6, IL1B, EFNA4, BAD, IHH, ADGRE3, ELK4, EGFR, LSR, ADH5, BMAL1, CYP3A4, CLN3, TSLIG2, CDC27, PPFIBP2, ASMT,
CNOT4, NRP1, RAB31, ETF1, ERG28, DNASE2, ARAP3, CMPK1, ATP6V1D, CEP97, RPN1, CDH18, HNRNPL, FGF18, TRIM2, HROB, ANXA2P3, CES3, CD47, PAFAH1B3, AKTIP, EFNB3, ARSB, CD55, ALDH6A1,
PSPH, DAXX, RXYLT1, PSME2, ALOX5, CYB5R2, CSGALNACT2, ANKHD1, BLOC1S1, GUK1, DUSP10, RASA1, ELK1, RRN3, DOT1L, ATP9A, FHL1, IGF2R, FERMT2, ATP5MG, BLMH, APPBP2, DUSP3, ELMO1, ACOT7,
APAF1, FGFR2, PIN1, KRT8P12, GFRA3, PPP1R13B, ESRP1, BHLHE40, GABRG2, ADAM22, MIF, ANAPC5, ATP5MJ, DSP, TIMM17B, CHD3, COX7A2, GNAT1, GK, TXNL4B, CARTPT, BCL6, PPIA, ASB1, ASCL3,
PAICS, ADCY9, AFM, ALDH18A1, HESX1, ADCY2, GNPTAB, IKBKE, PTPN21, PPP1R17, CALM1, ALDOB, SACK1E, CRYAB, COL4A6, PTK2, AOAH, DIAPH1, CRB1, CLDN9, PIK3C2B, CDKL5, ARHGEF40, FGFR1, PCM1,
GABRA4, GNL3L, HMGCS1, GAD2, BBIP1, CCPG1, ADAM5, UBE3C, BCAR3, ADAMTS2, RPL39L, CASK, GALR3, FUBP1, XBP1, JADE2, DEGS1, CAPNS1, CACNB1, CHIC2, ADO, CPNE3, UTP25, DCAKD, EIF1,
GRM8, ENOSF1, GAR1, FMO2, ADAM3A, ARL1, COL5A1, CLPP, ARPC3, HNRNPC, AMD1, OXCT1, GOLGA7, LAGE3, CHKB, CDC16, CARMIL1, DNAJC4, BID, H2AC8, STAT5B, ABCC8, APOA1, GUCY1A2, DBN1,
CHL1, C2CD2, COPB2, HILPDA, STX4, KCNK15
